Organism: Homo sapiens
Source: Enrichr library LINCS L1000 Chem Pert
Set type: genes differentially expressed after treatment with a drug or compound
Resource: https://clue.io/

Up-regulated or higher (87):
- DNMT1 (DNA methyltransferase 1)
- NOS2 (nitric oxide synthase 2)
- ZKSCAN5 (zinc finger with KRAB and SCAN domains 5)
- HNRNPA3 (heterogeneous nuclear ribonucleoprotein A3)
- RASA1 (RAS p21 protein activator 1)
- ATXN10 (ataxin 10)
- IL22RA1 (interleukin 22 receptor subunit alpha 1)
- HSPA1L (heat shock protein family A (Hsp70) member 1 like)
- MARS1 (methionyl-tRNA synthetase 1)
- PIGF (phosphatidylinositol glycan anchor biosynthesis class F)
- ZNF768 (zinc finger protein 768)
- FBXO24 (F-box protein 24)
- CDH3 (cadherin 3)
- ELP4 (elongator acetyltransferase complex subunit 4)
- MAGI1 (membrane associated guanylate kinase, WW and PDZ domain containing 1)
- NPRL3 (NPR3 like, GATOR1 complex subunit)
- ASRGL1 (asparaginase and isoaspartyl peptidase 1)
- NR0B2 (nuclear receptor subfamily 0 group B member 2)
- CXCR4 (C-X-C motif chemokine receptor 4)
- IGLV6-57 (immunoglobulin lambda variable 6-57)
- BEX4 (brain expressed X-linked 4)
- NAV2 (neuron navigator 2)
- USP15 (ubiquitin specific peptidase 15)
- ZXDB (zinc finger X-linked duplicated B)
- NR0B1 (nuclear receptor subfamily 0 group B member 1)
- SYNRG (synergin gamma)
- NPEPL1 (aminopeptidase like 1)
- SFRP1 (secreted frizzled related protein 1)
- RPA1 (replication protein A1)
- ARID4B (AT-rich interaction domain 4B)
- JUN (Jun proto-oncogene, AP-1 transcription factor subunit)
- HMBS (hydroxymethylbilane synthase)
- NPHP4 (nephrocystin 4)
- HUS1 (HUS1 checkpoint clamp component)
- MEIS3P1 (Meis homeobox 3 pseudogene 1)
- ASAP2 (ArfGAP with SH3 domain, ankyrin repeat and PH domain 2)
- HUNK (hormonally up-regulated Neu-associated kinase)
- PRPF4 (pre-mRNA splicing tri-snRNP complex factor PRPF4)
- C5 (complement C5)
- KNG1 (kininogen 1)
- KLHL26 (kelch like family member 26)
- IGHM (immunoglobulin heavy constant mu)
- MICALL1 (MICAL like 1)
- ATP2A3 (ATPase sarcoplasmic/endoplasmic reticulum Ca2+ transporting 3)
- MAP2K2 (mitogen-activated protein kinase kinase 2)
- NPM1 (nucleophosmin 1)
- RPAIN (RPA interacting protein)
- NR3C1 (nuclear receptor subfamily 3 group C member 1)
- PKLR (pyruvate kinase L/R)
- NUDT21 (nudix hydrolase 21)
- GJD2 (gap junction protein delta 2)
- LSM14A (LSM14A mRNA processing body assembly factor)
- XK (X-linked Kx blood group antigen, Kell and VPS13A binding protein)
- GGCX (gamma-glutamyl carboxylase)
- KIAA0894
- CD3E (CD3 epsilon subunit of T-cell receptor complex)
- KAZN (kazrin, periplakin interacting protein)
- REEP4 (receptor accessory protein 4)
- COPS8 (COP9 signalosome subunit 8)
- ITGB4 (integrin subunit beta 4)
- PRR14 (proline rich 14)
- RBKS (ribokinase)
- TAPBPL (TAP binding protein like)
- MLEC (malectin)
- MSX1 (msh homeobox 1)
- CRBN (cereblon)
- ZNF451 (zinc finger protein 451)
- PPIA (peptidylprolyl isomerase A)
- VEGFA (vascular endothelial growth factor A)
- FZD9 (frizzled class receptor 9)
- SLC29A1 (solute carrier family 29 member 1 (Augustine blood group))
- NFIB (nuclear factor I B)
- ANKRD12 (ankyrin repeat domain 12)
- CPD (carboxypeptidase D)
- MAP7D1 (MAP7 domain containing 1)
- GTF2H2B (general transcription factor IIH subunit 2B (pseudogene))
- CMAS (cytidine monophosphate N-acetylneuraminic acid synthetase)
- DSG2 (desmoglein 2)
- GAPDH (glyceraldehyde-3-phosphate dehydrogenase)
- FOXC2 (forkhead box C2)
- COPS7B (COP9 signalosome subunit 7B)
- GNG5 (G protein subunit gamma 5)
- PLPBP (pyridoxal phosphate binding protein)
- CCP110 (centriolar coiled-coil protein 110)
- NOTCH2 (notch receptor 2)
- TOR1AIP1 (torsin 1A interacting protein 1)
- JMJD7 (jumonji domain containing 7)

Down-regulated or lower (30):
- ABCC6 (ATP binding cassette subfamily C member 6)
- ABHD5 (abhydrolase domain containing 5, lysophosphatidic acid acyltransferase)
- ADM (adrenomedullin)
- ALDH3A1 (aldehyde dehydrogenase 3 family member A1)
- AMPD1 (adenosine monophosphate deaminase 1)
- ANO10 (anoctamin 10)
- ATP13A3 (ATPase 13A3)
- ATXN7L1 (ataxin 7 like 1)
- BLK (BLK proto-oncogene, Src family tyrosine kinase)
- CACNA1I (calcium voltage-gated channel subunit alpha1 I)
- CACNB1 (calcium voltage-gated channel auxiliary subunit beta 1)
- CAPNS1 (calpain small subunit 1)
- CAPRIN1 (cell cycle associated protein 1)
- CELA2B (chymotrypsin like elastase 2B)
- CENPC (centromere protein C)
- CIB2 (calcium and integrin binding family member 2)
- CPLANE1 (ciliogenesis and planar polarity effector complex subunit 1)
- DEPDC5 (DEP domain containing 5, GATOR1 subcomplex subunit)
- DNAJC4 (DnaJ heat shock protein family (Hsp40) member C4)
- DPYD (dihydropyrimidine dehydrogenase)
- EML3 (EMAP like 3)
- ETV5 (ETS variant transcription factor 5)
- FMO2 (flavin containing dimethylaniline monoxygenase 2)
- GATA3 (GATA binding protein 3)
- GOLPH3 (golgi phosphoprotein 3)
- MYLK (myosin light chain kinase)
- NCK2 (NCK adaptor protein 2)
- PRB1 (proline rich protein BstNI subfamily 1)
- WDR26 (WD repeat domain 26)
- WDR83OS (WD repeat domain 83 opposite strand)

Set: CPC006 HCC15 6H-pimozide-10.0
